Silenced gene: SCPEP1
Species: Homo sapiens
Database: CM4AI KOLF21J CRISPRi Gene Perturbation Atlas, Harmonizome

Up-regulated genes (213):
FOXQ1 TERB1 GPR50 SAMD15 DPRX CELA3B FAM170A TOP1 LEMD2 SIX6 SIGLEC15 SLC7A10 OXSR1 CELA1 ALDH3A1 TSPAN32 APOA1 ZNF541 PCDHA2 MTNR1B CEP250 REEP4 RNF139 OR4N2 FZD6
ZNF560 INHBA HLA-DRB5 TMEM151A SLC2A11 PRR22 IFIT1B ATP13A1 FBLIM1 POTEJ CIMAP1D BIN2 CARD16 LBX2 H1-7 TMEM147 RFC5 LMOD3 KCTD9 KIF20A FCAR CALR3 APOO NLRP10 CDH5
PTGFR H3-5 OIT3 CELA2A ROM1 PRG4 OR10AG1 PSEN1 CALML4 TOR1AIP2 AIFM2 TACR2 SLC2A12 COL22A1 COMMD4 CLCNKB MGAT4D NKRF PRB4 PCSK2 NPDC1 SPMIP10 NPPA LST1 AEBP2
IL31RA ACKR5 MKI67 WFDC6 MSX2 LRRC46 COLEC10 SMIM22 ABCC12 CYP4A11 ARHGDIB C12orf43 LRRN4CL GPR37L1 UGT1A8 GPX5 DGKK SH3RF1 SOAT2 WFDC13 MCIDAS GTSF1 GSTP1 ST6GALNAC2 SAMD7
CCDC38 IL17REL OR9K2 ZAR1 OR56B1 LAIR2 GREM1 RPA4 PABPC1 RICTOR RS1 CCN3 TAS2R40 ERVV-2 ALPG LGALS2 POF1B PSG3 WNT8B RIMBP3C SLC35G6 BRCA1 VWA7 PSMD13 SLC10A6
DNAH8 LMX1B IL23R RSPH10B2 ATP6V0B LY6G6D CSF1R NPIPB8 SLC25A41 ATP13A5 UGT2B17 SLC38A10 PHOSPHO1 ZNF100 DSG4 COMP OVOL3 CPA2 RGPD3 MDFIC2 RGPD2 SERPINB8 LDLRAP1 WT1 UBE2Q1
IL15 RAB6C ATP6V0D2 OTOP2 ZSCAN5C CLCA2 NAPSA ASTL ITGBL1 NEURL3 AQP1 LANCL3 CEP72 DNAAF6 R3HDML PFDN5 CHRDL2 SMYD1 HPGD GPR179 RABL6 NCKAP1L SACK1E CHAMP1 SAG
DEFB135 GH2 TMEM109 NUMBL KCNN4 KRT3 TCN1 CLCN1 TAS2R13 ODAPH LIX1 SOST ZDHHC18 LAPTM5 C1orf87 GPBAR1 OCM SLC16A12 C1QL2 SOX14 PTGDR2 SELE TSPYL2 GUCA1B GJB1
GAST GASK1B PPDPF TAS2R1 TDO2 SLC5A1 BIRC3 C20orf144 CLDN7 MEOX1 PRG2 MOS PVRIG
